# Cortex RNA M40 Module (Mediumpurple3) PMID26900923

Organism: Mus musculus
Source: Enrichr library HDSigDB Mouse 2021
Set type: gene signatures collected for Huntington's disease research
Resource: https://www.hdinhd.org/

Genes (154):
Chst10, Cyb5r4, Phax, Arpc2, Poglut1, H3c13, Kctd6, Rbmxl1, Ube2f, Ndufaf4, Cetn2, Rexo2, Rnf19b, Psmd2, Ing2, Sae1, Farsb, Heatr3, Ldha, Ube2q1, Med6, Mkks, Dpysl2, Brix1, Inafm2,
Tpd52l2, Pcbp2, Mrps25, Usp39, Asah1, Bccip, Mrpl18, Ftsj1, Mlx, Pja1, Tmem87a, Akirin2, Psmd7, Hacd3, Rap1b, Eif5b, Noct, Parp6, Triap1, Bzw2, Zdhhc3, Nufip1, Coq5, Ndufaf5, Cops8,
Ccdc43, Sat1, Ebp, Ostc, Purg, Pitpnb, Aggf1, Nsun2, Atg5, Nap1l4, Med10, Wdr36, S100a10, Rab3ip, Naa35, Cct5, Ttc1, Ensa, Thap1, Cdv3, Tsc22d1, Sf3a3, Ero1b, Tusc2, Afg2a,
Rgs2, Bfar, Slc37a3, Tada1, Eed, Rab5if, Cnot2, Ssr2, Srsf3, Tfg, Tra2b, Anapc10, Mbd2, Tpm3, Dynll1, Polb, Mkrn1, Llph, Rpn1, Caap1, Sec11a, Rabgef1, Max, Tspan12, Pak1ip1,
Utp18, Ptdss1, Mrpl51, Cbln2, Sdhaf2, Snx3, Erp44, Cop1, Ddx47, Cfdp1, Mrps22, Ints12, Cnih4, Lsm1, B3gnt2, Ppp1r8, Gtf2h1, Eef1akmt1, Smarce1, Get1, Rab35, Atg4b, Ifrd1, Ergic1, Ppp1ca,
Pwp1, Ube2z, Srxn1, Ecd, Ube2b, Cct3, Ado, Psmc5, Rit1, Ube2h, Gskip, Psmd5, Psme3, Pnrc2, Ltv1, Ssrp1, Cct7, Cdk8, Ubac1, Ythdf2, Uba5, Hs3st2, Atg12, Mrps17, Lyar,
Rnf149, Ddx20, Ncbp2, Lsm14b

Study: PMID:26900923
